Organism: Homo sapiens
Source: Enrichr library LINCS L1000 Chem Pert
Set type: genes differentially expressed after treatment with a drug or compound
Resource: https://clue.io/

Up-regulated or higher (126):
- MNAT1 (MNAT1 component of CDK activating kinase)
- KIF5C (kinesin family member 5C)
- FBXL12 (F-box and leucine rich repeat protein 12)
- ATP11A (ATPase phospholipid transporting 11A)
- CNTNAP2 (contactin associated protein 2)
- CUL9 (cullin 9)
- ERLIN1 (ER lipid raft associated 1)
- PCDH7 (protocadherin 7)
- ZYX (zyxin)
- SLC19A4P (solute carrier family 19 member 4, pseudogene)
- APOE (apolipoprotein E)
- CDHR1 (cadherin related family member 1)
- C2CD5 (C2 calcium dependent domain containing 5)
- CYP2W1 (cytochrome P450 family 2 subfamily W member 1)
- CLPP (caseinolytic mitochondrial matrix peptidase proteolytic subunit)
- HOMER2 (homer scaffold protein 2)
- SNCA (synuclein alpha)
- ALDH7A1 (aldehyde dehydrogenase 7 family member A1)
- CRLF2 (cytokine receptor like factor 2)
- ADRA2A (adrenoceptor alpha 2A)
- ZNRF4 (zinc and ring finger 4)
- PTK2B (protein tyrosine kinase 2 beta)
- AKT1 (AKT serine/threonine kinase 1)
- DNAH6 (dynein axonemal heavy chain 6)
- SPAG7 (sperm associated antigen 7)
- ZZEF1 (zinc finger ZZ-type and EF-hand domain containing 1)
- CDH3 (cadherin 3)
- PLXDC1 (plexin domain containing 1)
- CRY2 (cryptochrome circadian regulator 2)
- JUN (Jun proto-oncogene, AP-1 transcription factor subunit)
- SLC3A2 (solute carrier family 3 member 2)
- ZNF839 (zinc finger protein 839)
- COL8A2 (collagen type VIII alpha 2 chain)
- CYP2J2 (cytochrome P450 family 2 subfamily J member 2)
- DSE (dermatan sulfate epimerase)
- ZRSR2 (zinc finger CCCH-type, RNA binding motif and serine/arginine rich 2)
- SKIC2 (SKI2 subunit of superkiller complex)
- ZNHIT1 (zinc finger HIT-type containing 1)
- FERRY3 (FERRY endosomal RAB5 effector complex subunit 3)
- EIF1AX (eukaryotic translation initiation factor 1A X-linked)
- C2CD2L (C2CD2 like)
- ANP32A (acidic nuclear phosphoprotein 32 family member A)
- ENTREP3 (endosomal transmembrane epsin interactor 3)
- ASRGL1 (asparaginase and isoaspartyl peptidase 1)
- HEMK1 (HemK methyltransferase 1, mitochondrial release factors N(5)-glutamine)
- DCAF10 (DDB1 and CUL4 associated factor 10)
- PRKAG2 (protein kinase AMP-activated non-catalytic subunit gamma 2)
- DNAH9 (dynein axonemal heavy chain 9)
- ADGRV1 (adhesion G protein-coupled receptor V1)
- GRIK1 (glutamate ionotropic receptor kainate type subunit 1)
- EDEM2 (ER degradation enhancing alpha-mannosidase like protein 2)
- ZNF84 (zinc finger protein 84)
- ADCY2 (adenylate cyclase 2)
- ARID5A (AT-rich interaction domain 5A)
- DDB2 (damage specific DNA binding protein 2)
- MAIP1 (matrix AAA peptidase interacting protein 1)
- FBXO9 (F-box protein 9)
- FERMT2 (FERM domain containing kindlin 2)
- C5 (complement C5)
- BCL2L14 (BCL2 like 14)
- GRID2 (glutamate ionotropic receptor delta type subunit 2)
- PPARG (peroxisome proliferator activated receptor gamma)
- LSM14A (LSM14A mRNA processing body assembly factor)
- CHRNA9 (cholinergic receptor nicotinic alpha 9 subunit)
- SRC (SRC proto-oncogene, non-receptor tyrosine kinase)
- FMO2 (flavin containing dimethylaniline monoxygenase 2)
- HSD17B11 (hydroxysteroid 17-beta dehydrogenase 11)
- CPA4 (carboxypeptidase A4)
- RFX1 (regulatory factor X1)
- RBM15B (RNA binding motif protein 15B)
- DPP3 (dipeptidyl peptidase 3)
- ADD3 (adducin 3)
- EPOR (erythropoietin receptor)
- H4C1 (H4 clustered histone 1)
- CD40 (CD40 molecule)
- DRD2 (dopamine receptor D2)
- GAR1 (GAR1 ribonucleoprotein)
- SLC30A10 (solute carrier family 30 member 10)
- UNC93B1 (unc-93B1 regulator of TLR signaling)
- ZNF93 (zinc finger protein 93)
- ADH5 (alcohol dehydrogenase 5 (class III), chi polypeptide)
- POLR1HASP (POLR1H antisense, pseudogene)
- FOXRED2 (FAD dependent oxidoreductase domain containing 2)
- STXBP2 (syntaxin binding protein 2)
- PLXNA1 (plexin A1)
- CBLL1 (Cbl proto-oncogene like 1)
- CDKN2D (cyclin dependent kinase inhibitor 2D)
- CHIT1 (chitinase 1)
- RRP8 (ribosomal RNA processing 8)
- ASS1 (argininosuccinate synthase 1)
- CDC25B (cell division cycle 25B)
- SLC22A1 (solute carrier family 22 member 1)
- H2BC8 (H2B clustered histone 8)
- PAF1 (PAF1 component of Paf1/RNA polymerase II complex)
- SOX11 (SRY-box transcription factor 11)
- TAF7L (TATA-box binding protein associated factor 7 like)
- SORBS3 (sorbin and SH3 domain containing 3)
- GARRE1 (granule associated Rac and RHOG effector 1)
- PRKCI (protein kinase C iota)
- CREBBP (CREB binding lysine acetyltransferase)
- BCR (BCR activator of RhoGEF and GTPase)
- SSTR3 (somatostatin receptor 3)
- CEP76 (centrosomal protein 76)
- TRIM13 (tripartite motif containing 13)
- AP3S2 (adaptor related protein complex 3 subunit sigma 2)
- GREM2 (gremlin 2, DAN family BMP antagonist)
- MVB12B (multivesicular body subunit 12B)
- REEP5 (receptor accessory protein 5)
- AURKA (aurora kinase A)
- DYNC2LI1 (dynein cytoplasmic 2 light intermediate chain 1)
- PSMA7 (proteasome 20S subunit alpha 7)
- ZP2 (zona pellucida glycoprotein 2)
- EI24 (EI24 autophagy associated transmembrane protein)
- SLC27A3 (solute carrier family 27 member 3)
- DPM3 (dolichyl-phosphate mannosyltransferase subunit 3, regulatory)
- ARHGEF18 (Rho/Rac guanine nucleotide exchange factor 18)
- ADAM10 (ADAM metallopeptidase domain 10)
- CCL25 (C-C motif chemokine ligand 25)
- CTF1 (cardiotrophin 1)
- FAM13B (family with sequence similarity 13 member B)
- PWP1 (PWP1 homolog, endonuclein)
- GTSE1 (G2 and S-phase expressed 1)
- TAOK2 (TAO kinase 2)
- SPPL2B (signal peptide peptidase like 2B)
- RFPL2 (ret finger protein like 2)
- VWA7 (von Willebrand factor A domain containing 7)

Down-regulated or lower (78):
- DSG2 (desmoglein 2)
- PTK2 (protein tyrosine kinase 2)
- LYRM1 (LYR motif containing 1)
- RFX5 (regulatory factor X5)
- CYP2C9 (cytochrome P450 family 2 subfamily C member 9)
- RXYLT1 (ribitol xylosyltransferase 1)
- CDKN2A (cyclin dependent kinase inhibitor 2A)
- CAPN6 (calpain 6)
- CMA1 (chymase 1)
- CTNNA1 (catenin alpha 1)
- ANKRA2 (ankyrin repeat family A member 2)
- ARHGAP19 (Rho GTPase activating protein 19)
- GPX7 (glutathione peroxidase 7)
- TBX10 (T-box transcription factor 10)
- ITFG1 (integrin alpha FG-GAP repeat containing 1)
- FHL2 (four and a half LIM domains 2)
- NAXD (NAD(P)HX dehydratase)
- ATP8B4 (ATPase phospholipid transporting 8B4 (putative))
- ARL1 (ARF like GTPase 1)
- ALOX12B (arachidonate 12-lipoxygenase, 12R type)
- IQGAP1 (IQ motif containing GTPase activating protein 1)
- DCAF6 (DDB1 and CUL4 associated factor 6)
- DTNB (dystrobrevin beta)
- P2RY13 (purinergic receptor P2Y13)
- CA12 (carbonic anhydrase 12)
- CBFA2T2 (CBFA2/RUNX1 partner transcriptional co-repressor 2)
- H2AC4 (H2A clustered histone 4)
- CREBL2 (cAMP responsive element binding protein like 2)
- DNAJC9 (DnaJ heat shock protein family (Hsp40) member C9)
- DKC1 (dyskerin pseudouridine synthase 1)
- ANO10 (anoctamin 10)
- ELK4 (ETS transcription factor ELK4)
- NOTCH1 (notch receptor 1)
- EED (embryonic ectoderm development)
- CDC16 (cell division cycle 16)
- B3GALT1 (beta-1,3-galactosyltransferase 1)
- LPGAT1 (lysophosphatidylglycerol acyltransferase 1)
- CASP3 (caspase 3)
- CR2 (complement C3d receptor 2)
- GNPDA1 (glucosamine-6-phosphate deaminase 1)
- DSP (desmoplakin)
- IFT122 (intraflagellar transport 122)
- CD84 (CD84 molecule)
- TIMM9 (translocase of inner mitochondrial membrane 9)
- CADM4 (cell adhesion molecule 4)
- ARMH3 (armadillo like helical domain containing 3)
- ATRX (ATRX chromatin remodeler)
- HGF (hepatocyte growth factor)
- DNAJC1 (DnaJ heat shock protein family (Hsp40) member C1)
- COPZ1 (coat protein complex I subunit zeta 1)
- AQP1 (aquaporin 1 (Colton blood group))
- H2AC6 (H2A clustered histone 6)
- AHNAK (AHNAK nucleoprotein)
- MOG (myelin oligodendrocyte glycoprotein)
- ARHGAP28 (Rho GTPase activating protein 28)
- EIF4A1 (eukaryotic translation initiation factor 4A1)
- CNOT4 (CCR4-NOT transcription complex subunit 4)
- LINC01565 (long independently transcribed non-coding RNA 1565)
- SESN1 (sestrin 1)
- CYP1A1 (cytochrome P450 family 1 subfamily A member 1)
- RNMT (RNA guanine-7 methyltransferase)
- GUCY1A2 (guanylate cyclase 1 soluble subunit alpha 2)
- PDGFRA (platelet derived growth factor receptor alpha)
- CAMK2A (calcium/calmodulin dependent protein kinase II alpha)
- FOLH1 (folate hydrolase 1)
- SATB1 (SATB homeobox 1)
- BATF (basic leucine zipper ATF-like transcription factor)
- EPB41L1 (erythrocyte membrane protein band 4.1 like 1)
- CHMP6 (charged multivesicular body protein 6)
- CUL1 (cullin 1)
- GMIP (GEM interacting protein)
- EFHC1 (EF-hand domain containing 1)
- ALOX12 (arachidonate 12-lipoxygenase, 12S type)
- DPP6 (dipeptidyl peptidase like 6)
- ITGA2B (integrin subunit alpha 2b)
- CENPS (centromere protein S)
- CYP3A4 (cytochrome P450 family 3 subfamily A member 4)
- ADGRE3 (adhesion G protein-coupled receptor E3)

Gene set: CPC006 VCAP 6H-ro 28-1675 ?-160.0
